# LJP007 HCC515 24H-NVP-BGJ398-10

Organism: Homo sapiens
Source: Enrichr library LINCS L1000 Chem Pert
Set type: genes differentially expressed after treatment with a drug or compound
Resource: https://clue.io/

Up-regulated or higher (46):
AARS1, ADIRF, AGR2, AREG, ARL6IP5, ASNS, CCDC92, CD44, CTTN, CYP4B1, DES, EIF4EBP1, EPRS1, ETHE1, GRB10, HSD17B11, IARS1, IFITM1, IFITM2, INPP5A, IRS2, LDLR, MAPKAPK3, ME1, MLPH,
MTHFD2, MYH11, NUPR1, PCK2, PHGDH, PLAC8, PPARG, PPP1R3C, PRAF2, PRUNE2, PSAT1, PYCR1, S100P, SARS1, SHMT2, SLC6A8, SMYD3, TSC22D3, USP22, YARS1, ZBTB16

Down-regulated or lower (92):
- MYBL1 (MYB proto-oncogene like 1)
- KIF18B (kinesin family member 18B)
- PTTG1 (PTTG1 regulator of sister chromatid separation, securin)
- NCAPG (non-SMC condensin I complex subunit G)
- BUB1 (BUB1 mitotic checkpoint serine/threonine kinase)
- DLGAP5 (DLG associated protein 5)
- PRKAR2B (protein kinase cAMP-dependent type II regulatory subunit beta)
- KRT6B (keratin 6B)
- KRT10 (keratin 10)
- MCM4 (minichromosome maintenance complex component 4)
- KIF11 (kinesin family member 11)
- RRM2 (ribonucleotide reductase regulatory subunit M2)
- CAV1 (caveolin 1)
- GINS2 (GINS complex subunit 2)
- CEP55 (centrosomal protein 55)
- SMC2 (structural maintenance of chromosomes 2)
- MARCKS (myristoylated alanine rich protein kinase C substrate)
- SPDL1 (spindle apparatus coiled-coil protein 1)
- KIF23 (kinesin family member 23)
- KIF14 (kinesin family member 14)
- PTPRZ1 (protein tyrosine phosphatase receptor type Z1)
- PCNA (proliferating cell nuclear antigen)
- AZGP1 (alpha-2-glycoprotein 1, zinc-binding)
- CXCL9 (C-X-C motif chemokine ligand 9)
- ATAD2 (ATPase family AAA domain containing 2)
- CD24 (CD24 molecule)
- GTSE1 (G2 and S-phase expressed 1)
- HMMR (hyaluronan mediated motility receptor)
- GGH (gamma-glutamyl hydrolase)
- RFC4 (replication factor C subunit 4)
- VLDLR (very low density lipoprotein receptor)
- CENPU (centromere protein U)
- CHI3L1 (chitinase 3 like 1)
- ASPM (assembly factor for spindle microtubules)
- CDC7 (cell division cycle 7)
- AURKB (aurora kinase B)
- MAD2L1 (mitotic arrest deficient 2 like 1)
- NDC80 (NDC80 kinetochore complex component)
- CCL2 (C-C motif chemokine ligand 2)
- FEN1 (flap structure-specific endonuclease 1)
- S100A8 (S100 calcium binding protein A8)
- CCNA2 (cyclin A2)
- TTK (TTK protein kinase)
- NMU (neuromedin U)
- DTL (denticleless E3 ubiquitin protein ligase adapter)
- CXCL10 (C-X-C motif chemokine ligand 10)
- MELK (maternal embryonic leucine zipper kinase)
- TOP2A (DNA topoisomerase II alpha)
- GAS1 (growth arrest specific 1)
- CDK1 (cyclin dependent kinase 1)
- RECQL (RecQ like helicase)
- CLEC2B (C-type lectin domain family 2 member B)
- CXCL14 (C-X-C motif chemokine ligand 14)
- NEMP1 (nuclear envelope integral membrane protein 1)
- TOPBP1 (DNA topoisomerase II binding protein 1)
- RAD51AP1 (RAD51 associated protein 1)
- CDC6 (cell division cycle 6)
- EFEMP1 (EGF-like fibulin extracellular matrix protein 1)
- TCTN1 (tectonic family member 1)
- SPC25 (SPC25 component of NDC80 kinetochore complex)
- EZH2 (enhancer of zeste 2 polycomb repressive complex 2 subunit)
- SHCBP1 (SHC binding and spindle associated 1)
- SFRP1 (secreted frizzled related protein 1)
- GBP1 (guanylate binding protein 1)
- CXCL11 (C-X-C motif chemokine ligand 11)
- NEK2 (NIMA related kinase 2)
- RND3 (Rho family GTPase 3)
- BIRC5 (baculoviral IAP repeat containing 5)
- SMC4 (structural maintenance of chromosomes 4)
- PERP (p53 apoptosis effector related to PMP22)
- DBF4 (DBF4-CDC7 kinase regulatory subunit)
- CRIP2 (cysteine rich protein 2)
- CCL19 (C-C motif chemokine ligand 19)
- NUSAP1 (nucleolar and spindle associated protein 1)
- TCF4 (transcription factor 4)
- TMSB15A (thymosin beta 15A)
- FANCI (FA complementation group I)
- YKT6 (YKT6 vesicular SNARE protein)
- ATF5 (activating transcription factor 5)
- NFIB (nuclear factor I B)
- GATM (glycine amidinotransferase)
- ECT2 (epithelial cell transforming 2)
- KRT14 (keratin 14)
- CDKN2C (cyclin dependent kinase inhibitor 2C)
- OLFM1 (olfactomedin 1)
- CSRP2 (cysteine and glycine rich protein 2)
- IGFBP3 (insulin like growth factor binding protein 3)
- PBK (PDZ binding kinase)
- ZWINT (ZW10 interacting kinetochore protein)
- POLE2 (DNA polymerase epsilon 2, accessory subunit)
- SCGB2A2 (secretoglobin family 2A member 2)
- SGK1 (serum/glucocorticoid regulated kinase 1)
